Organism: Homo sapiens
Source: Enrichr library LINCS L1000 Chem Pert
Set type: genes differentially expressed after treatment with a drug or compound
Resource: https://clue.io/

Up-regulated or higher (12):
IGHM AKAP13 TSPAN3 AASS HHLA1 LOC100499177 KDM5B ITGA5 SNHG20 MBNL1 ITIH3 OTOF

Down-regulated or lower (7):
- AKR1C1 (aldo-keto reductase family 1 member C1)
- APOA1 (apolipoprotein A1)
- APOE (apolipoprotein E)
- CAB39 (calcium binding protein 39)
- COPS7B (COP9 signalosome subunit 7B)
- HMBS (hydroxymethylbilane synthase)
- KLK13 (kallikrein related peptidase 13)

Set: CPC001 VCAP 6H-oxindole i-10.0
